Perturbed factor: ZNF658 (DataSet_01_235)
Species: Homo sapiens
Database: KnockTF
Method: differential expression after knockdown or knockout of a transcription factor or cofactor; direction is not given

Most changed genes, in the source's order (500):
TXNIP, IFIT2, TMCO1, SLC4A2, CGB5, TAGLN, IFIT1, FASN, POP7, CATSPER2, BSG, CGB8, DSE, RHOV, SERP1, EFNB2, CCND3, BCL6, LOC100132247, DCTN5, DAZAP2, SLC7A1, CLIC3, LSM4, EHD1,
RPL15, CYBA, IL17RD, DYSF, DENND2D, PDRG1, USP49, TINAGL1, AKR1C2, CCL5, TXNL1, S100A14, LYRM1, BIN1, NOS2, BPNT2, TP63, LIN54, DIPK1B, ACIN1, CSRP2, BNIP2, UBA6, SAE1, BMS1P1,
CIRBP, STK35, NDUFV1, PTMS, BOP1, RPS19BP1, TAF1D, CHUK, DPYSL2, RP2, SAP30L, HTRA1, SERPINE2, SDF2L1, PRPF8, ITGB4, RAD23B, RALY, EIF4H, FAM107B, SMARCC1, TTC29, NABP2, PLIN5, VPS37C,
NDC80, IL6, ZMIZ1, CXCL16, RPS19, MRPL12, HPGD, IL10, FLJ43681, SMARCD2, SLC2A6, BTG3, YPEL5, TLK1, LPAR1, EFHD1, APOA2, SLC7A5, INPP1, CLPTM1, CEBPB, PERP, TRIM28, FOXO4, AKT1,
CDKN1A, LOC100129269, PLSCR3, IQGAP2, NHERF1, FBXO8, LOC100128288, EXOSC5, PPM1H, SACK1H, EP300, IGF2BP2, TRRAP, SRM, CYP51A1, LITAF, SF3B3, FKTN, KLHL35, ZNF503, RBM7, HSPA1A, DHRS7, LCP1, CCDC28A,
DLD, ATP6AP2, RNMT, MON2, LOC401397, SLC25A1, SF3B2, HMGA1, EIF4G1, MLLT1, TAGLN2, CGB3, PTPN1, FIS1, TMEM214, CSNK1E, ARPC5L, SOX15, CIAO2B, PITRM1, NGLY1, ALKBH5, LTBP3, NOTUM, RHOBTB1,
RAD54L2, IGF2BP3, SLCO2A1, ERAL1, LMO4, HSPA1B, ATXN7L3, POLRMT, GLDC, SH2D4A, SNAP23, EML3, NPLOC4, MFAP5, YWHAE, KRT17, RBM38, CYFIP1, TENT5A, ABCA1, HAND1, CHD4, ECH1, RAC3, CRIM1,
SLC4A5, TBX2, PIEZO1, IFIH1, PGAM1, GPM6A, RPL22, CNOT3, DOLPP1, NMD3, TUBB2B, TMEM9B, GLRX3, FAM76B, RPLP2, EEF1D, LILRB3, SLC38A2, ATP2B4, SGSH, TRMT10C, COX20, PRR5, UPP1, ZFP36L1,
TOP2A, ODC1, AMOT, PLD3, HNRNPAB, GTF3C5, NAP1L4, INO80E, IDH3G, NECAP2, RBM27, CALB2, SLC6A12, TFCP2L1, ANKRD30B, OPTN, PPT1, CHERP, PRPF3, MT1X, PEA15, ANKRD39, TPR, TIMM8B, GAK,
MAP2K1, MYO3B, SIX5, MGMT, PDCD2L, ESRRA, KLHL24, LSM5, FAM110A, CSF1R, ATP1A1, GNG2, GRAMD4, BUD31, LMAN2L, MGRN1, SLC9D1, RGS2, SECISBP2, ACSS1, RAP2C, DCPS, RCN2, IRS2, SMARCB1,
KCNK1, ADCK2, RHOQ, GDPD3, TYRO3, ZNF750, ANKRD1, MAT2B, ARG2, LYN, SLC39A10, SNHG9, COX5B, SLC16A10, VANGL2, UBALD1, MBNL3, ERGIC3, DNAJB9, RAB5B, NUDCD3, YDJC, COPG1, PSMD1, PALLD,
UCA1, SLC43A2, RPF1, SVIL, DOCK9, CDKN1C, FUT8, NKD2, RPS6KA4, TAF12, CALD1, AP1M1, CEBPA, MTA2, PHPT1, SLC19A1, CSNK1D, LOC100190938, ADA, BRI3, TMEM183BP, PI4KAP2, AUP1, OAT, UBA1,
SPIN4, ARRDC3, ACY1, TVP23C, STOML2, TNFSF14, TGFBI, CRCP, HMGN4, IWS1, RRP7A, PVR, ATP6V0C, TMEM54, PLCXD3, QPRT, YAP1, CCAR2, NEMF, PDE4C, SLC52A2, SPC24, AMD1, ZBTB46, ATP2A2,
ALKBH2, PLEKHF1, TMPRSS2, GLIPR2, BUD23, GATA2, TCEAL4, COPA, SPN, CDH1, EPB41L3, SDF4, ACAA1, PSMA1, SSTR2, PACSIN3, PFDN1, YBX1, SPRR3, RAB38, FAM168B, FAM13B, BTBD10, BRD9, SLC39A7,
MICU2, ZNF263, INPPL1, H19, TCP1, CAP2, HINT1, CTDSP1, CDK5R1, FKBP11, SELENOK, TPBG, MYCT1, ISYNA1, CLEC2D, PA2G4, TRPV2, RAB17, PLS3, KPNA6, WDFY1, TSPYL1, RPL30, CKB, TBPL1,
SLC29A1, CLK1, TBX21, COX4I1, FJX1, FTSJ3, LARP4B, EIF2AK4, LGALS1, TUBB4B, SLC61A1, COPE, TJP3, KCNH6, SNX2, EID2, ISOC2, TUBB3, PAM, PQBP1, PSMA2, WSB2, ANKS1A, NLRP2, RCOR2,
COTL1, SEC24C, AKR1C4, PYGB, HSD3B1, RBM5, OS9, RPS21, STRADB, FBXO33, EIF3D, SLC35B1, SUPT5H, HNRNPA3, APEX1, PGD, BPNT1, MAP1LC3B, THOC6, SWAP70, CASZ1, MRPL20, CBX1, DDX23, EPB41L4A-AS1,
MTHFD1L, CENPV, CDC34, RPS7, PSMC4, DAB2, RFX7, TMSB4X, DCUN1D3, LIN28B, PAN3, B4GALT1, TPX2, JUP, DHX35, HCFC1R1, ULK1, PAQR4, SNX3, GAS1, PSMB5, PGM1, CAB39L, ALDOA, DDX24,
POLR2A, CDC123, STRIP2, ARF3, SC5D, TTK, TPD52L2, UBR4, ARID3A, CCDC127, PRIM1, TJAP1, MFSD1, IL18, MAD1L1, NQO2, SMTNL2, MRPL2, PRNP, PPAN, MPHOSPH6, DRG1, DHCR24, TUBB, BLCAP,
AKAP8L, MGAT2, CDC37, CPVL, SYCP2, FIP1L1, STIP1, SAT1, CHD7, NUP54, GNA13, EIF3I, FURIN, MERTK, NENF, CHCHD6, AVP, HSP90AB1, EFTUD2, MRPS11, ELL2, TAX1BP3, RAB40B, LOC440704, EMX1
